Abiraterone2
Homo sapiens, Harmonizome dataset DeepCoverMOA Drug Mechanisms of Action

Link: https://pubchem.ncbi.nlm.nih.gov/compound/132971
Set type: drug perturbation
Association: gene-small molecule associations by differential expression of gene following small molecule perturbation
Measurement: protein expression by mass spectrometry

High expression (99):
- F10 (coagulation factor X)
- PRRX2 (paired related homeobox 2)
- CYP1A1 (cytochrome P450 family 1 subfamily A member 1)
- PEX7 (peroxisomal biogenesis factor 7)
- MEX3C (mex-3 RNA binding family member C)
- VGF (VGF nerve growth factor inducible)
- DXO (decapping exoribonuclease)
- GATC (glutamyl-tRNA amidotransferase subunit C)
- CR2 (complement C3d receptor 2)
- ZNF623 (zinc finger protein 623)
- F13A1 (coagulation factor XIII A chain)
- RGN (regucalcin)
- METTL25 (methyltransferase like 25)
- IER5L (immediate early response 5 like)
- RNF19A (ring finger protein 19A, RBR E3 ubiquitin protein ligase)
- TSPAN5 (tetraspanin 5)
- ZNF12 (zinc finger protein 12)
- SERPINE1 (serpin family E member 1)
- FTL (ferritin light chain)
- ELK1 (ETS transcription factor ELK1)
- TAPT1 (transmembrane anterior posterior transformation 1)
- SEMA7A (semaphorin 7A (JohnMiltonHagen blood group))
- VCF1 (VCP nuclear cofactor family member 1)
- RABAC1 (Rab acceptor 1)
- SPATA2L (spermatogenesis associated 2 like)
- ALAS1 (5'-aminolevulinate synthase 1)
- SSPOP (SCO-spondin, pseudogene)
- N4BP2L2 (NEDD4 binding protein 2 like 2)
- CLDND1 (claudin domain containing 1)
- BCLAF3 (BCLAF1 and THRAP3 family member 3)
- TATDN2 (TatD DNase domain containing 2)
- TMCO6 (transmembrane and coiled-coil domains 6)
- PKNOX1 (PBX/knotted 1 homeobox 1)
- IFT22 (intraflagellar transport 22)
- NMRAL1 (NmrA like redox sensor 1)
- TTPA (alpha tocopherol transfer protein)
- RYK (receptor like tyrosine kinase)
- MED8 (mediator complex subunit 8)
- HMCN1 (hemicentin 1)
- ZNF14 (zinc finger protein 14)
- ADAM21 (ADAM metallopeptidase domain 21)
- ADIRF (adipogenesis regulatory factor)
- EGR1 (early growth response 1)
- CHAC1 (ChaC glutathione specific gamma-glutamylcyclotransferase 1)
- ENO1 (enolase 1)
- TBC1D12 (TBC1 domain family member 12)
- AURKAIP1 (aurora kinase A interacting protein 1)
- ARSK (arylsulfatase family member K)
- YAE1 (YAE1 maturation factor of ABCE1)
- CPE (carboxypeptidase E)
- DYNLT2B (dynein light chain Tctex-type 2B)
- HBA1 (hemoglobin subunit alpha 1)
- IRAK2 (interleukin 1 receptor associated kinase 2)
- FHIP1A (FHF complex subunit HOOK interacting protein 1A)
- ELF4 (E74 like ETS transcription factor 4)
- HELQ (helicase, POLQ like)
- POLQ (DNA polymerase theta)
- PPP1R3D (protein phosphatase 1 regulatory subunit 3D)
- TBC1D32 (TBC1 domain family member 32)
- VHL (von Hippel-Lindau tumor suppressor)
- PSMC1 (proteasome 26S subunit, ATPase 1)
- CARD10 (caspase recruitment domain family member 10)
- DDX46 (DEAD-box helicase 46)
- LRRCC1 (leucine rich repeat and coiled-coil centrosomal protein 1)
- STC2 (stanniocalcin 2)
- PHF1 (PHD finger protein 1)
- JOSD1 (Josephin domain containing 1)
- STK16 (serine/threonine kinase 16)
- KCNK1 (potassium two pore domain channel subfamily K member 1)
- HSP90AA4P (heat shock protein 90 alpha family class A member 4, pseudogene)
- EIF2B4 (eukaryotic translation initiation factor 2B subunit delta)
- OPA3 (outer mitochondrial membrane lipid metabolism regulator OPA3)
- CFAP57 (cilia and flagella associated protein 57)
- ZNF77 (zinc finger protein 77)
- F5 (coagulation factor V)
- ARL14EPL (ARF like GTPase 14 effector protein like)
- TMEM129 (transmembrane protein 129, E3 ubiquitin ligase)
- MINDY4 (MINDY lysine 48 deubiquitinase 4)
- VMA21 (vacuolar ATPase assembly factor VMA21)
- PRDM16 (PR/SET domain 16)
- SESN1 (sestrin 1)
- B4GALT7 (beta-1,4-galactosyltransferase 7)
- MT1X (metallothionein 1X)
- MFSD6 (major facilitator superfamily domain containing 6)
- SGSH (N-sulfoglucosamine sulfohydrolase)
- H1-0 (H1.0 linker histone)
- STAB1 (stabilin 1)
- ZFP36 (ZFP36 zinc finger CCCH-type)
- SMIM26 (small integral membrane protein 26)
- ZNF655 (zinc finger protein 655)
- SDCCAG8 (SHH signaling and ciliogenesis regulator SDCCAG8)
- C8orf76 (chromosome 8 open reading frame 76)
- ZNF799 (zinc finger protein 799)
- PIWIL2 (piwi like RNA-mediated gene silencing 2)
- SLC6A17 (solute carrier family 6 member 17)
- FOSL1 (FOS like 1, AP-1 transcription factor subunit)
- FAM86B2 (family with sequence similarity 86 member B2)
- DOCK11 (dedicator of cytokinesis 11)
- FBXO44 (F-box protein 44)

Low expression (99):
GREB1 PIP UBE2G2 ONECUT2 PHLDB3 FDFT1 SCD NUDT12 MYH13 LIMCH1 FGFBP1 ABCC9 KMT2C ZXDB DAP STARD4 EFCAB14 CCN3 CHST15 FN1 ZNF445 IDI1 PLPP6 ZNF594 TANC2
TCTN2 HMBOX1 HSD17B7 MSMO1 ZNF771 WSB2 BORCS5 NPHP3 C1orf50 WHR1 HMGCS1 ARHGEF35 PPT2 SH3BP2 ZBTB1 KMT2B AMOT DENND5A JPT1 ACOT8 ZMAT3 SQLE MGA ST6GALNAC4 POLR3K
CEMIP UBOX5 REEP1 B2M TMUB2 STAMBPL1 AMACR ABCA3 SELENOF ZNF444 TMPO FBN3 NTN1 COA6 ZNF385B ACTBL2 GLT8D1 PPME1 CLTA HNF4A PEX19 CCDC57 RAB30 BORA ZNF658
SPRED1 LSM5 YIF1B PDIA4 COPRS SRSF8 MYL6 EEIG1 GOLGA4 PTMA NFKBIA SAMTOR MSX1 ADARB1 FABP6 C7orf25 SLC71A2 FBRSL1 ALS2CL CPD FURIN MTERF2 ATXN3 ADSS1
